Organism: Mus musculus
Source: Enrichr library RNAseq Automatic GEO Signatures Mouse
Set type: genes differentially expressed between conditions of a GEO RNA-seq study

Up-regulated or higher (250):
Fmo3, Ldhb, Perp, Atp1b1, Lratd2, Dsp, Slc44a3, Cdh1, Tspan1, Ccdc88c, Pgrmc1, Cat, Krt18, Scgb3a2, Elapor1, Ralgapa2, Faah, Spint1, Cdcp1, Arl4c, Lsr, Eya2, Foxa2, Adgrg1, Vapa,
Crybg2, Slc25a10, Gpd1, Cldn7, Bmx, Prkcz, Tmc4, Cbr1, St14, Cyp2f2, Gramd1b, Bspry, Fxyd3, Scgb1a1, Gstz1, Ccnd1, RP23-281F13.1, Ptprf, Llgl2, Zfp467, Slc44a4, Appl2, Foxa1, Hap1, Slc16a11,
Sftpd, Sh3bgrl2, Osbpl6, Nedd4l, Mab21l4, Cgn, Baiap2, Gsr, Scnn1b, Arhgef19, Gpt, Ptgr1, Aldh1a7, Celsr1, Prr15l, Erln, Ap1m2, Cxcl15, Limk2, Gabrp, Ca8, Slc12a2, Scnn1a, Tpd52, Patj,
AU021092, Ocln, Sftpb, Dixdc1, Sftpa1, Plxnb1, Vill, Ank3, Emb, Celsr2, Elmo3, Lmo7, Krt19, Cracdl, Il17re, Prob1, Myo5c, Sec14l4, Clic3, Ppp1r14c, Rai14, Alas1, Cdc50b, Gsap, Ccser1,
Baiap2l1, Hp, Gstt3, Grb7, Rap1gap, Elf3, Cmtm8, Krt7, Kctd14, Chka, Irx1, Rassf3, Slc25a5, Pitpnm3, mt-Nd4l, Gsto1, Gsta4, Gipc2, Prss8, Msi2, Depp1, Wfdc2, Nherf1, Ascc2, Myo5b,
Niban2, Sdc1, Irx3, Inhbb, Aox3, Traf1, mt-Nd3, Pkp2, Ptpru, Chi3l1, Eps8l2, Ppp1r13b, Chchd10, Cisd1, Aox1, Scgb3a1, Slc67a1, Golm1, S100a11, Sfn, Mgst1, Cep43, Fgfr2, Spint2, S100a14,
Cep70, Reep6, Mal2, Ezr, Tmprss2, Cracr2b, Muc4, Gramd2a, Aqp5, Reg3g, Tjp3, Ctsh, Myh14, Bpifa1, Atp11a, Clic6, Abca3, Vamp8, Naxe, Dcxr, Cbr2, Itpr3, Pglyrp1, Atp1a1, Nhsl3,
Phaf1, 2310030G06Rik, Stard10, Rac3, Map7, Tmem50b, Abcc3, Cebpa, Sec14l3, Gpx2, Arhgef16, Tbc1d30, Jag1, Cldn3, Slc7a4, Dram1, Osbpl3, Cadps2, Mgat3, Gclc, Atp8a1, Cd24a, Aldh3a1, Stxbp2, Megf6,
Epcam, Cyp2a5, Arhgef28, Larp4b, Tanc2, Pgd, Rassf7, Prkab1, Tyro3, Il18r1, Slc16a7, Hid1, Anxa8, Pcx, Pigr, Kif21a, Bpifb1, Six1, Muc5b, Prdx6, Esrp1, Tbx1, Mmp15, Muc1, Kmt5a,
Esrp2, Wwc1, Gss, Chad, Erbb2, Krt8, Tst, Atp6v1c2, Epb41l4b, Emc6, Acss1, Gprc5a, Fgf1, Erbb3, Net1, Epas1, F11r, Rab25, Slc15a2, Nkx2-1, Hes1, Ucp2, Lypd2, Fhdc1, Grk3

Down-regulated or lower (250):
Abca1, Abca8a, Abca9, Abcc9, Ablim1, Adamts10, Adamts15, Adamts2, Adamts8, Adamtsl2, Adh1, Ahnak2, Apoe, Ar, Arhgef25, Arhgef40, Armh4, Art4, Atf5, Axl, B3gnt9, Bace2, Bmp1, Bmp4, Boc,
C1qtnf1, C1ra, C1s1, C4b, Calu, Ccdc80, Cd248, Cd302, Cdh11, Cdon, Cfb, Cfh, Chrdl1, Cilp, Clec11a, Clec3b, Col14a1, Col15a1, Col16a1, Col1a1, Col1a2, Col27a1, Col3a1, Col5a1, Col5a2,
Col5a3, Col6a2, Col6a3, Colec12, Cpxm1, Crispld2, Crtap, Csrp1, Cst3, Ctsl, Cygb, Dcn, Ddr2, Dennd4a, Dkk3, Dpysl3, Dse, Ecm2, Efemp1, Emp3, Entpd2, Nbl1, Evc, Ext1, Extl3,
F2r, Fam114a1, Fancc, Fblim1, Fbln1, Fbn1, Fgf2, Fgfr1, Fgl2, Fhl1, Fkbp10, Fkbp14, Fkbp9, Flna, Flrt2, Flt3l, Fmod, Fn1, Fndc1, Fstl1, Fxyd6, Fzd1, Fzd2, Gab2, Galnt15,
Gas7, Gfpt2, Gli1, Glis2, Golim4, Gpm6b, Gpr153, Gpsm2, Grb10, Grem2, Gulp1, Gyg1, Has1, Hexb, Hhip, Hspg2, Htra1, Htra3, Icosl, Igf1, Igfbp6, Igsf10, Igsf3, Il11ra1, Il6,
Irf8, Islr, Ism1, Itgb5, Itgbl1, Kcne4, Kirrel1, Lama2, Lama4, Lamb2, Lamc1, Lamc3, Lclat1, Lgals1, Lipa, Lix1l, Lox, Loxl2, Lpar1, Lrp1, Ltbp4, Lum, Macf1, Maf, Man2a1,
Man2a2, Manba, Medag, Mfap5, Mical3, Mmp14, Mmp19, Mmp2, Mmp3, Mpdz, Mrc2, Mylk, Ndn, Neo1, Nexn, Niban1, Nid1, Nox4, Nr2f2, Nt5dc2, Olfml2b, Osr1, P3h1, P3h3, Palld,
Pamr1, Papss2, Parp3, Pcdhgc3, Pcolce, Pdgfra, Pdgfrl, Pdzrn3, Peak1, Peg3, Pi16, Pid1, Plac9, Plbd2, Plod1, Plxdc2, Podn, Poglut3, Ppp1r12b, Prex2, Pkd1, Pkd2, Pros1, Ptch1, Ptgis,
Ptprd, Rab34, Rab7b, Rasl11b, Rcn1, Rcn3, Rnase4, Scara3, Scara5, Scpep1, Sdc2, Sec16b, Sema3d, Serpina3n, Serpinf1, Serpinh1, Sgce, Sh3pxd2b, Slc10a6, Slc12a4, Slc1a3, Slc36a2, Slc8b1, Slco2b1, Smoc2,
Sparcl1, Srpx, Sspn, Stbd1, Steap3, Sumf1, Svep1, Tgfb3, Tgfbi, Tgfbr2, Thbs1, Timp2, Timp3, Tmem132c, Tnxb, Tpst1, Trabd2b, Tril, Tspan5, Tubb6, Twsg1, Ugdh, Vcan, Wnt5a, Zfp521

Gene set: Transcriptome Analysis Lung Epithelial GSE83991 4
Study: GSE83991
